Set: CPC008 HEPG2 6H-mw-a1-14 brd-k32010074-10.0
Species: Homo sapiens
Database: Enrichr library LINCS L1000 Chem Pert
Set type: genes differentially expressed after treatment with a drug or compound
Resource: https://clue.io/

Up-regulated or higher (35):
- ACSBG1 (acyl-CoA synthetase bubblegum family member 1)
- ADAM17 (ADAM metallopeptidase domain 17)
- ARHGAP28 (Rho GTPase activating protein 28)
- ASIC2 (acid sensing ion channel subunit 2)
- ATG9A (autophagy related 9A)
- ATRAID (all-trans retinoic acid induced differentiation factor)
- B4GALT4 (beta-1,4-galactosyltransferase 4)
- BOP1 (BOP1 ribosomal biogenesis factor)
- CASP6 (caspase 6)
- CCL5 (C-C motif chemokine ligand 5)
- CD40 (CD40 molecule)
- CEP97 (centrosomal protein 97)
- CLDN7 (claudin 7)
- CPN2 (carboxypeptidase N subunit 2)
- CREB3L1 (cAMP responsive element binding protein 3 like 1)
- EHMT1 (euchromatic histone lysine methyltransferase 1)
- FN1 (fibronectin 1)
- GORASP2 (golgi reassembly stacking protein 2)
- HEBP1 (heme binding protein 1)
- HLF (HLF transcription factor, PAR bZIP family member)
- HLTF (helicase like transcription factor)
- HNF4A (hepatocyte nuclear factor 4 alpha)
- HSPH1 (heat shock protein family H (Hsp110) member 1)
- HTR5A (5-hydroxytryptamine receptor 5A)
- KANSL1L (KAT8 regulatory NSL complex subunit 1 like)
- MELK (maternal embryonic leucine zipper kinase)
- PCLAF (PCNA clamp associated factor)
- PLSCR4 (phospholipid scramblase 4)
- POLD4 (DNA polymerase delta 4, accessory subunit)
- RAC2 (Rac family small GTPase 2)
- RHOA (ras homolog family member A)
- SH3BP5 (SH3 domain binding protein 5)
- SLC5A6 (solute carrier family 5 member 6)
- SYNGR3 (synaptogyrin 3)
- TNK2 (tyrosine kinase non receptor 2)

Down-regulated or lower (46):
ALDH3B1, DLGAP2, CCR1, CNOT8, AMOT, ANK2, APOA1, GJD2, DPF2, DHX9, GRIN1, FAM135A, RTN3, ZNF862, L1TD1, CENPN, RASA1, IFI44L, IFNA2, LMO4, ACRV1, BBS7, PMAIP1, ZNF821, ASMT,
NPM3, CETN3, BNIP3, CHCHD7, TGM1, KRTAP9-9, CD7, IGFBP1, FYN, MTCL1, TGM2, NPM1, DHRS12, NFIB, L1CAM, XK, DNASE2, NRG1, HMOX1, CNOT3, IPO7
